# palbociclib_NCI-H2122

Organism: Homo sapiens
Source: Harmonizome dataset Tahoe Therapeutics Tahoe 100M Perturbation Atlas
Set type: drug perturbation
Association: gene-drug perturbation associations by differential expression of gene following drug perturbation
Measurement: gene expression by RNA-seq

palbociclib perturbation in NCI-H2122 cell line (Tahoe Therapeutics)

Increased expression (100):
- PDE4D (phosphodiesterase 4D)
- KRT17 (keratin 17)
- KYNU (kynureninase)
- PKM (pyruvate kinase M1/2)
- TM4SF1 (transmembrane 4 L six family member 1)
- FNDC3B (fibronectin type III domain containing 3B)
- TXNRD1 (thioredoxin reductase 1)
- GAPDH (glyceraldehyde-3-phosphate dehydrogenase)
- LOC112694756 (uncharaterized LOC112694756)
- BACE2 (beta-secretase 2)
- NDRG1 (N-myc downstream regulated 1)
- NPTN (neuroplastin)
- ELL2 (elongation factor for RNA polymerase II 2)
- RICTOR (RPTOR independent companion of MTOR complex 2)
- GRB10 (growth factor receptor bound protein 10)
- OASL (2'-5'-oligoadenylate synthetase like)
- IGF1R (insulin like growth factor 1 receptor)
- IMMP2L (inner mitochondrial membrane peptidase subunit 2)
- RSAD2 (radical S-adenosyl methionine domain containing 2)
- PPP2R2C (protein phosphatase 2 regulatory subunit Bgamma)
- LAMB3 (laminin subunit beta 3)
- GBE1 (1,4-alpha-glucan branching enzyme 1)
- LIMCH1 (LIM and calponin homology domains 1)
- OGA (O-GlcNAcase)
- MED13L (mediator complex subunit 13L)
- MXD1 (MAX dimerization protein 1)
- DDX60 (DExD/H-box helicase 60)
- SQSTM1 (sequestosome 1)
- IFIT2 (interferon induced protein with tetratricopeptide repeats 2)
- NAMPT (nicotinamide phosphoribosyltransferase)
- SLC7A11 (solute carrier family 7 member 11)
- PAG1 (phosphoprotein membrane anchor with glycosphingolipid microdomains 1)
- KDM6A (lysine demethylase 6A)
- ATP2C2 (ATPase secretory pathway Ca2+ transporting 2)
- RNF145 (ring finger protein 145)
- SLC5A3 (solute carrier family 5 member 3)
- FTL (ferritin light chain)
- EXOC6B (exocyst complex component 6B)
- NR3C1 (nuclear receptor subfamily 3 group C member 1)
- FMNL2 (formin like 2)
- WSB1 (WD repeat and SOCS box containing 1)
- ZC3HAV1 (zinc finger CCCH-type containing, antiviral 1)
- NPEPPS (aminopeptidase puromycin sensitive)
- SLC2A1 (solute carrier family 2 member 1)
- FAM13A (family with sequence similarity 13 member A)
- MRPS6 (mitochondrial ribosomal protein S6)
- MDM2 (MDM2 proto-oncogene)
- PLOD2 (procollagen-lysine,2-oxoglutarate 5-dioxygenase 2)
- ITGA2 (integrin subunit alpha 2)
- RPL11 (ribosomal protein L11)
- UBE2H (ubiquitin conjugating enzyme E2 H)
- AKAP9 (A-kinase anchoring protein 9)
- IFIT3 (interferon induced protein with tetratricopeptide repeats 3)
- SAMD4A (sterile alpha motif domain containing 4A)
- EIF1 (eukaryotic translation initiation factor 1)
- GNAS (GNAS complex locus)
- PARD3 (par-3 family cell polarity regulator)
- COLEC11 (collectin subfamily member 11)
- DSCAM (DS cell adhesion molecule)
- SEMA4B (semaphorin 4B)
- ATP2B1 (ATPase plasma membrane Ca2+ transporting 1)
- ANKRD11 (ankyrin repeat domain 11)
- CLIP1 (CAP-Gly domain containing linker protein 1)
- ALCAM (activated leukocyte cell adhesion molecule)
- ELOF1 (elongation factor 1)
- MYOF (myoferlin)
- ATP1B1 (ATPase Na+/K+ transporting subunit beta 1)
- CALU (calumenin)
- POLR2A (RNA polymerase II subunit A)
- BAIAP2L1 (BAR/IMD domain containing adaptor protein 2 like 1)
- HOOK2 (hook microtubule tethering protein 2)
- HNRNPU (heterogeneous nuclear ribonucleoprotein U)
- RPL7A (ribosomal protein L7a)
- B2M (beta-2-microglobulin)
- PPP1R15A (protein phosphatase 1 regulatory subunit 15A)
- HYCC1 (hyccin PI4KA lipid kinase complex subunit 1)
- KMT2C (lysine methyltransferase 2C)
- STK17A (serine/threonine kinase 17a)
- ERC2 (ELKS/RAB6-interacting/CAST family member 2)
- ZSWIM6 (zinc finger SWIM-type containing 6)
- ARHGAP21 (Rho GTPase activating protein 21)
- RIGI (RNA sensor RIG-I)
- ABHD17C (abhydrolase domain containing 17C, depalmitoylase)
- HSP90AB1 (heat shock protein 90 alpha family class B member 1)
- TMEM165 (transmembrane protein 165)
- UBC (ubiquitin C)
- HIVEP2 (HIVEP zinc finger 2)
- ARRDC3 (arrestin domain containing 3)
- SPAG9 (sperm associated antigen 9)
- LAMA4 (laminin subunit alpha 4)
- IER3 (immediate early response 3)
- SRRM2 (serine/arginine repetitive matrix 2)
- ANXA2 (annexin A2)
- CSNK1A1 (casein kinase 1 alpha 1)
- MAP3K2 (mitogen-activated protein kinase kinase kinase 2)
- RPL13A (ribosomal protein L13a)
- PDLIM5 (PDZ and LIM domain 5)
- ARHGAP5 (Rho GTPase activating protein 5)
- TUFT1 (tuftelin 1)
- SMYD3 (SET and MYND domain containing 3)

Decreased expression (100):
SLC7A2, FN1, PITPNC1, SNX9, GPCPD1, TCF7L2, HSP90B1, ATOSA, SCD, MMAB, PALM2AKAP2, EPS8, CTNNB1, LMO7, IGFBP3, RPS21, AGAP1, NPC1, INHBA, USP3, PRKG1, HMGCS1, BIRC6, SPATS2, EGFR,
POTEF, RCOR1, ZNF644, HECTD4, EGR1, FDPS, TAX1BP1, PSD3, DST, ERC1, TPM3, NKD1, EPSTI1, KLF5, ATP11A, ASAP2, TNRC6B, KATNBL1, FOXP1, ZMYND8, VCL, CMIP, KHDRBS1, ANKRD12, CNOT1,
DNAAF9, CD44, MUC16, ERO1A, YY1, CEMIP, RERE, MKLN1, TBL1XR1, NCKAP1, ITPRID2, PEAK1, ZBTB20, PLCB1, LIMS1, PDIA3, NAV2, HELZ, NUCKS1, CELF1, RIOK3, RRBP1, CALR, RACK1, GPC6,
JMJD1C, UBA6, MGAT5, SMCHD1, MPRIP, NCOA3, RPS6, SMG7, SLMAP, BPTF, ITCH, CD2AP, NAP1L1, KDM4C, FHIT, SVIL, ARHGEF12, RPS25, CDKAL1, RALA, RSRC2, EMP1, COL6A3, PRELID2, NCOR2
